Examination Glis3 Affects Pancreas GSE122120 1
Mus musculus, Enrichr library RNAseq Automatic GEO Signatures Mouse

Study: GSE122120
Set type: genes differentially expressed between conditions of a GEO RNA-seq study

Up-regulated or higher (250):
Opcml, Tnfrsf12a, Th, Rtn1, Serpini1, Rnaset2b, Fez1, Zcchc12, Prdx4, Arhgdig, GM20721, Hgfac, Brinp2, Lgmn, Ubr4, Inpp4b, Reep5, Ell2, Rspo4, Adtrp, Ly6e, Pdyn, Enpp2, St14, Dclk1,
Panx1, Dlk1, Gbp8, Pappa2, Bmp1, Tusc3, Prss23, Rbp4, Nxn, Tmem160, Gm2663, Ncstn, Bace2, Gsto1, Grid2, Scn3a, Pon2, Prss1l, F13a1, Cbarp, Cd81, Nnat, Rpn2, Aass, Gprc5b,
Dkk2, Fuca1, Ptprz1, Kcnmb4, Armh4, Gusb, Astn1, Pycr1, Bco1, Cd44, Ctxnd1, Cd200, Prss3l, Mttp, Rabac1, Adam15, Npy, Dct, Abcb4, Ctsd, Gucy2c, Cpn1, Serping1, Dync1i1, Tro,
Oacyl, Ptprn, Cd9, Fam167a, Arhgap36, Cgref1, Uchl1, Col27a1, Sec11c, St8sia3, Pon3, Itm2c, Frmd5, Cntn1, Man2a1, Atp1b1, Gldc, Slc39a11, Kdelr3, Fam149a, Ntrk2, Fstl5, Serpina7, Tmtc1, Shisa5,
Ceacam10, Ttyh1, Tmem179, Saraf, Caly, Tnfrsf23, Adgrf5, Ctsb, Sel1l3, Spg7, Cck, Folr1, Iapp, Smpd1, Cdh23, Ifnar2, Chid1, Adam23, Ovgp1, Gna14, Kl, Tbxas1, Susd4, Krt27, Ghr,
Cd164l2, Plat, Prkcsh, Rnaset2a, Elmo1, Slc22a17, Slc38a5, Ttr, Ramp1, Limch1, Alcam, Elapor1, Rgs9, Sorl1, Fgf12, Gast, Gstp1, Vkorc1, H4c8, Rasgrf2, Prss3, Aqp4, Aqp1, Kcnh1, Sema3c,
Ckmt1, H2-D1, Stmn3, Csmd3, D630023F18Rik, Ca8, Gfra4, Il3ra, Tmbim4, Dscam, Ddost, Gstm5, Arxes2, Lyve1, Sil1, H2bc6, Hcfc1r1, Apoa2, Gpc4, Erlec1, Clstn2, Nr4a2, Pde6a, Sct, Golm1,
Dcx, Plod3, Dnah9, Inpp5f, Gnas, Scg3, Fabp5, Ier3ip1, Smoc1, Sv2c, Fkbp9, Fam163a, Ogfod3, Tent5a, P3h2, Epcam, Ambp, Bex2, Tagln3, Acer2, Crlf2, Pam, Chgb, Pld3, Mapt,
Npepl1, Spred3, Nucb2, Ctsl, Faap20, Spp1, Glb1, Rasgef1a, Igsf5, Gba1, Gc, Nenf, Rit2, Lrpap1, Vgf, Ndn, Tcn2, Gaa, Gpr179, Cmas, Ergic3, Entpd3, Sdf4, Atp6v0e2, Shank1, Sertad4b,
Nsg1, Hap1, Tceal3, Tmed6, Bsg, Fam107b, Slc35f4, H2-DMa, Pcsk1, Cd59a, Igsf11, Igsf1, Slc4a10, Trpc4, Gpa33, Cd274, Tspan7, Maml2, Edem2, Nucb1, Lmo1, Ramp2, Tmem59, Tmed3

Down-regulated or lower (250):
2310022B05Rik Kcnq4 Dhrs4 P2rx4 Tmem215 Flcn Msmo1 Cox6a2 Ccdc162 Srebf2 Ca15 Rab43 Pitpnm3 Tsga10 Snx27 Cryl1 Pgap6 Efnb3 Slc7a2 Nkx6-1 Grb10 Gpd2 Tbc1d22a Slc2a2 Zfp516
Mafa Gadd45g Ppp1r17 Agfg1 Flnb Pacc1 Sh3pxd2a Tgfbr1 Mroh1 Kcnh3 Dcaf12l1 Myo18a Cxxc5 Tmem65 Kdm2b Aopep Rnf114 Lifr P2ry6 Slc35f5 Vdac1 Rab6a Cabp7 Stat5b Camk2n1
Smim1 Msln Jade3 Tmem94 Anks1 Cerk Inpp4a Slc4a7 Nol4 Rasgrf1 Glul Cbs Tmem123 Rrm2b Lrrn2 Ppp1r37 Dnajc24 Hmgcr Selenot Atp2c1 Itpkb Nuak2 Fhip1b Thsd4 Vstm2l
Plaat3 Atrnl1 Epb41l3 Carmil3 Sun1 Pcdh15 Fkbp1b Abhd2 Dock9 Bahd1 St8sia1 Dio1 Gipr Ins2 Lrrn1 Ret Gpr158 Tns3 Ttc28 Tmsb15b2 Sgpl1 Hmgcs1 Tmsb15l Olfm4 Snx30
Rap1gap2 Insrr Asah1 Slc30a8 Fmnl2 Cln6 Dennd4c Bmi1 Hook2 Kcnj12 Prr29 Pcx Fhdc1 Ky Med13l Angel2 Mt1 Chga Slc38a2 Fbrsl1 Prr15l Grin2c Sez6l Papss2 Emb
Zfp696 Ccnd2 Ctdp1 Arhgef12 Abat Rimbp2 Trim37 Cpeb1 Pts Tollip Klhl7 Lrrc10b Gpsm1 Tmpo Zxdb Aff1 Prrc2b Shc2 Galnt18 Scd2 Npr1 Pde5a Jak1 Kcnk3 Ppp1r1a
Rims3 Atp6v1a Sptbn4 Sult1d1 Rasd1 Cd79a Stard4 Anks6 Rdh11 Idi1 Acat2 Rragc Cgn Pfkfb2 Zim1 Mreg Twsg1 Dennd6a Svip Ftl1 Adk Slc12a7 Ugt2b34 Zfp91 Hs3st6
Itpr3 Dok7 Tle3 Spc25 Ier5 Fmn2 Rara Cbx7 Stxbp1 Sacm1l Amd1 Stat3 Fer1l6 Akap13 Nhsl3 Mthfd1 Lpl Dact2 F3 Pcsk9 Gpr137b Gad1 Kcnh2 Slc44a1 Ppy
Atf5 Agt Satb1 Scaf11 Atp1b2 Hadh Pdk4 Clstn1 Aldoc Srebf1 Dsp Usf2 Pcf11 Tlr2 Kctd20 Upp1 Nrtn Trpm5 Adarb1 Ace2 Tjp2 Gas2 Zdhhc2 Uap1l1 Sgpp2
Maob Col6a6 Ffar2 Adora1 Niban2 Tmem229b Ryk Vdr Mtss1 Atf4 Bpnt1 Uvrag Ctdspl Wnt4 Rragd Pyy Jade2 Sytl4 Insig1 Anpep Llgl2 Idh2 Pla2g2f Slc3a2 Fam117a
